Organism: Homo sapiens
Source: Enrichr library LINCS L1000 Chem Pert
Set type: genes differentially expressed after treatment with a drug or compound
Resource: https://clue.io/

Up-regulated or higher (39):
ACRV1, AKTIP, AP1S1, APOF, ASB4, ASGR2, ATP6V1E1, CARD8, CBX3, CD40, CDH3, CDK1, CDK10, CEP104, CLEC16A, CRB1, DPT, DSC3, ECEL1, ENTPD4, EPB41L1, G3BP1, HIC2, HNRNPF, HTR3A,
ICOS, KRT8P12, LSM5, POLR1C, PRLH, RPAIN, SASH3, SMYD3, STAT1, TBC1D1, TJAP1, TM4SF1, TMEM50A, XK

Down-regulated or lower (41):
- C6orf62 (chromosome 6 open reading frame 62)
- BRD3OS (BRD3 opposite strand)
- DSP (desmoplakin)
- HMGCR (3-hydroxy-3-methylglutaryl-CoA reductase)
- GMNN (geminin DNA replication inhibitor)
- ALOX5AP (arachidonate 5-lipoxygenase activating protein)
- ARHGAP25 (Rho GTPase activating protein 25)
- DCP1A (decapping mRNA 1A)
- ATP9B (ATPase phospholipid transporting 9B)
- ARAP2 (ArfGAP with RhoGAP domain, ankyrin repeat and PH domain 2)
- CCDC33 (coiled-coil domain containing 33)
- ELK4 (ETS transcription factor ELK4)
- CHRDL1 (chordin like 1)
- URI1 (URI1 prefoldin like chaperone)
- NFE2L2 (NFE2 like bZIP transcription factor 2)
- TSEN2 (tRNA splicing endonuclease subunit 2)
- DUSP4 (dual specificity phosphatase 4)
- HAVCR1 (hepatitis A virus cellular receptor 1)
- ATP11A (ATPase phospholipid transporting 11A)
- SMC4 (structural maintenance of chromosomes 4)
- APOE (apolipoprotein E)
- GLP2R (glucagon like peptide 2 receptor)
- NALF2 (NALCN channel auxiliary factor 2)
- ATXN10 (ataxin 10)
- DLEC1 (DLEC1 cilia and flagella associated protein)
- BCR (BCR activator of RhoGEF and GTPase)
- RBM15B (RNA binding motif protein 15B)
- BZW1 (basic leucine zipper and W2 domains 1)
- ADAM28 (ADAM metallopeptidase domain 28)
- CCND3 (cyclin D3)
- ZNF586 (zinc finger protein 586)
- LINC00588 (long independently transcribed non-coding RNA 588)
- TNFAIP8 (TNF alpha induced protein 8)
- DCPS (decapping enzyme, scavenger)
- ACSL5 (acyl-CoA synthetase long chain family member 5)
- TSPAN6 (tetraspanin 6)
- CHD3 (chromodomain helicase DNA binding protein 3)
- APOL1 (apolipoprotein L1)
- ETS2 (ETS proto-oncogene 2, transcription factor)
- HTR5A (5-hydroxytryptamine receptor 5A)
- CALCOCO1 (calcium binding and coiled-coil domain 1)

Gene set: CPC013 NPC 24H-hy-10181-10.0
